CPC019 VCAP 24H-BRD-K03394322-10.0
Homo sapiens, Enrichr library LINCS L1000 Chem Pert

Set type: genes differentially expressed after treatment with a drug or compound
Resource: https://clue.io/

Up-regulated or higher (16):
ABCC6, C6orf62, CASP10, CDC14B, CDC45, CDK10, COPZ2, ENPP1, FBXO11, KRT31, TOR1AIP1, ZNF83, ZSCAN5A, ZWILCH, ZXDB, ZXDC

Down-regulated or lower (11):
ARL2BP, BCAR3, CBFA2T2, CLCNKB, CLEC16A, CRTAP, ERBB3, NALF2, SESN1, SOX11, TACC2
